Norepinephrine (hydrochloride)_HEC-1-A
Homo sapiens, Harmonizome dataset Tahoe Therapeutics Tahoe 100M Perturbation Atlas

Norepinephrine (hydrochloride) perturbation in HEC-1-A cell line (Tahoe Therapeutics)

Set type: drug perturbation
Association: gene-drug perturbation associations by differential expression of gene following drug perturbation
Measurement: gene expression by RNA-seq

Increased expression (100):
- HSP90AA1 (heat shock protein 90 alpha family class A member 1)
- PRELID2 (PRELI domain containing 2)
- ACTG1 (actin gamma 1)
- HNRNPA2B1 (heterogeneous nuclear ribonucleoprotein A2/B1)
- MACROD2 (mono-ADP ribosylhydrolase 2)
- WWOX (WW domain containing oxidoreductase)
- SMAD3 (SMAD family member 3)
- TJP1 (tight junction protein 1)
- FHIT (fragile histidine triad diadenosine triphosphatase)
- GAPDH (glyceraldehyde-3-phosphate dehydrogenase)
- RUNX1 (RUNX family transcription factor 1)
- GBE1 (1,4-alpha-glucan branching enzyme 1)
- TRIO (trio Rho guanine nucleotide exchange factor)
- RAD51B (RAD51 paralog B)
- ECT2 (epithelial cell transforming 2)
- WWC1 (WW and C2 domain containing 1)
- ZSWIM6 (zinc finger SWIM-type containing 6)
- LPP (LIM domain containing preferred translocation partner in lipoma)
- HIVEP2 (HIVEP zinc finger 2)
- NRIP1 (nuclear receptor interacting protein 1)
- PABPC1 (poly(A) binding protein cytoplasmic 1)
- OGA (O-GlcNAcase)
- ITGA3 (integrin subunit alpha 3)
- NEDD4L (NEDD4 like E3 ubiquitin protein ligase)
- OSBPL10 (oxysterol binding protein like 10)
- MBNL1 (muscleblind like splicing regulator 1)
- ABTB2 (ankyrin repeat and BTB domain containing 2)
- SPAG9 (sperm associated antigen 9)
- TOP2A (DNA topoisomerase II alpha)
- INTS6 (integrator complex subunit 6)
- FHIP1A (FHF complex subunit HOOK interacting protein 1A)
- VCL (vinculin)
- HSP90AB1 (heat shock protein 90 alpha family class B member 1)
- MPRIP (myosin phosphatase Rho interacting protein)
- PCLO (piccolo presynaptic cytomatrix protein)
- IMMP2L (inner mitochondrial membrane peptidase subunit 2)
- SMC4 (structural maintenance of chromosomes 4)
- USP9X (ubiquitin specific peptidase 9 X-linked)
- SQSTM1 (sequestosome 1)
- TEAD1 (TEA domain transcription factor 1)
- EXT1 (exostosin glycosyltransferase 1)
- ANLN (anillin, actin binding protein)
- ANXA1 (annexin A1)
- TUSC3 (tumor suppressor candidate 3)
- SMYD3 (SET and MYND domain containing 3)
- SNX9 (sorting nexin 9)
- RABGAP1L (RAB GTPase activating protein 1 like)
- DYNC1H1 (dynein cytoplasmic 1 heavy chain 1)
- FAM13B (family with sequence similarity 13 member B)
- DIAPH1 (diaphanous related formin 1)
- JMJD1C (jumonji domain containing 1C)
- FTL (ferritin light chain)
- NUP58 (nucleoporin 58)
- NCEH1 (neutral cholesterol ester hydrolase 1)
- BBX (BBX high mobility group box domain containing)
- PDE4D (phosphodiesterase 4D)
- APLP2 (amyloid beta precursor like protein 2)
- XPO1 (exportin 1)
- ANXA11 (annexin A11)
- PCBP2 (poly(rC) binding protein 2)
- ATAD2 (ATPase family AAA domain containing 2)
- MACC1 (MET transcriptional regulator MACC1)
- EZR (ezrin)
- GPRC5A (G protein-coupled receptor class C group 5 member A)
- RASA2 (RAS p21 protein activator 2)
- AFDN (afadin, adherens junction formation factor)
- TMTC2 (transmembrane O-mannosyltransferase targeting cadherins 2)
- MED13 (mediator complex subunit 13)
- PCSK5 (proprotein convertase subtilisin/kexin type 5)
- CTBP2 (C-terminal binding protein 2)
- RND3 (Rho family GTPase 3)
- MED13L (mediator complex subunit 13L)
- ARL15 (ARF like GTPase 15)
- HSP90B1 (heat shock protein 90 beta family member 1)
- VPS13B (vacuolar protein sorting 13 homolog B)
- RBM6 (RNA binding motif protein 6)
- SPTAN1 (spectrin alpha, non-erythrocytic 1)
- SGMS2 (sphingomyelin synthase 2)
- AKAP13 (A-kinase anchoring protein 13)
- RPLP0 (ribosomal protein lateral stalk subunit P0)
- MYO1E (myosin IE)
- RAB3IP (RAB3A interacting protein)
- CREB5 (cAMP responsive element binding protein 5)
- RALGAPA1 (Ral GTPase activating protein catalytic subunit alpha 1)
- OGDH (oxoglutarate dehydrogenase)
- PPP6R3 (protein phosphatase 6 regulatory subunit 3)
- HELZ (helicase with zinc finger)
- CALM1 (calmodulin 1)
- MYH9 (myosin heavy chain 9)
- PICALM (phosphatidylinositol binding clathrin assembly protein)
- ARIH1 (ariadne RBR E3 ubiquitin protein ligase 1)
- ATP2C1 (ATPase secretory pathway Ca2+ transporting 1)
- MYO1D (myosin ID)
- UBR5 (ubiquitin protein ligase E3 component n-recognin 5)
- LRCH3 (leucine rich repeats and calponin homology domain containing 3)
- KDM4C (lysine demethylase 4C)
- NR1D2 (nuclear receptor subfamily 1 group D member 2)
- EPB41L2 (erythrocyte membrane protein band 4.1 like 2)
- RCOR1 (REST corepressor 1)
- ADARB1 (adenosine deaminase RNA specific B1)

Decreased expression (100):
IGFBP3, TMSB10, MT2A, HSPA5, NDRG1, TMSB4X, PTMA, ENO1, LIMCH1, DLC1, PKM, EGFR, BICD1, DSCAML1, SIPA1L3, VCAN, HMGA1, LOC112694756, EGR1, MAP4, RPL35A, CCND1, IARS1, EEF2, GOLGA4,
GARS1, KRT7, PHLDB2, SRGAP1, RPS6, NT5E, PATJ, S100A9, RPL34, RSL1D1, TCERG1, F3, NDUFAF2, RPL13A, PCED1B, S100A6, KRT18, MAML2, GULP1, ZNF609, MKI67, SLC38A1, RAPGEF5, S100A4, TPM4,
PLEKHA1, N4BP2L2, GCC2, HKDC1, CD44, ANKRD10, PPP1R13L, LMAN1, AHNAK, SLC7A11, UBE2D2, MATR3, LITAF, TPI1, PLEC, TNFRSF10B, ANXA2, RASA3, MGLL, ASH1L, ANKHD1, COL4A2, LMNA, OCIAD2, ZC3HAV1,
ENOSF1, LASP1, TOMM20, YWHAE, GNAS, H1-0, VEGFA, GLIS3, TRAM1, RACK1, EIF3E, ZC3H11A, GRB2, TPT1, THOC2, CPVL, ERGIC1, ANXA4, KRT19, TEX10, LARP1, C19orf33, GNPDA1, HSPA9, AFAP1L1
